CPC006 A549 6H-ku 0060648 trihydrochloride-10.0
Homo sapiens, Enrichr library LINCS L1000 Chem Pert

Set type: genes differentially expressed after treatment with a drug or compound
Resource: https://clue.io/

Up-regulated or higher (116):
- ABI2 (abl interactor 2)
- ABI3BP (ABI family member 3 binding protein)
- ACO2 (aconitase 2)
- ACOX3 (acyl-CoA oxidase 3, pristanoyl)
- ADCYAP1 (adenylate cyclase activating polypeptide 1)
- ADGRL4 (adhesion G protein-coupled receptor L4)
- AHCYL2 (adenosylhomocysteinase like 2)
- AICDA (activation induced cytidine deaminase)
- AKR1C2 (aldo-keto reductase family 1 member C2)
- ANXA11 (annexin A11)
- AP3D1 (adaptor related protein complex 3 subunit delta 1)
- APLNR (apelin receptor)
- AQP4 (aquaporin 4)
- ARHGAP33 (Rho GTPase activating protein 33)
- ARHGAP35 (Rho GTPase activating protein 35)
- ARID5B (AT-rich interaction domain 5B)
- ATP5F1D (ATP synthase F1 subunit delta)
- ATXN2L (ataxin 2 like)
- BAX (BCL2 associated X, apoptosis regulator)
- BCL7C (BAF chromatin remodeling complex subunit BCL7C)
- BIRC2 (baculoviral IAP repeat containing 2)
- BTF3P11 (basic transcription factor 3 pseudogene 11)
- C11orf71 (chromosome 11 open reading frame 71)
- C2CD2L (C2CD2 like)
- C2orf72 (chromosome 2 open reading frame 72)
- C5 (complement C5)
- CA4 (carbonic anhydrase 4)
- CACNA1D (calcium voltage-gated channel subunit alpha1 D)
- CALD1 (caldesmon 1)
- CAMK2B (calcium/calmodulin dependent protein kinase II beta)
- CAPN10 (calpain 10)
- CAST (calpastatin)
- CAV2 (caveolin 2)
- CBLL1 (Cbl proto-oncogene like 1)
- CCDC22 (CCC complex scaffolding subunit CCDC22)
- CCND2 (cyclin D2)
- CD3E (CD3 epsilon subunit of T-cell receptor complex)
- CFH (complement factor H)
- CHRDL1 (chordin like 1)
- CLASP2 (cytoplasmic linker associated protein 2)
- CLEC4A (C-type lectin domain family 4 member A)
- CLTA (clathrin light chain A)
- COL1A1 (collagen type I alpha 1 chain)
- COPS7B (COP9 signalosome subunit 7B)
- COPS8 (COP9 signalosome subunit 8)
- CRAT (carnitine O-acetyltransferase)
- CRH (corticotropin releasing hormone)
- CRISP1 (cysteine rich secretory protein 1)
- CRLF1 (cytokine receptor like factor 1)
- CS (citrate synthase)
- CTAGE11P (CTAGE family member 11, pseudogene)
- DCAF11 (DDB1 and CUL4 associated factor 11)
- DHRS12 (dehydrogenase/reductase 12)
- DHTKD1 (dehydrogenase E1 and transketolase domain containing 1)
- DLGAP2 (DLG associated protein 2)
- DPM2 (dolichyl-phosphate mannosyltransferase subunit 2, regulatory)
- DPT (dermatopontin)
- DYRK2 (dual specificity tyrosine phosphorylation regulated kinase 2)
- EI24 (EI24 autophagy associated transmembrane protein)
- ELP4 (elongator acetyltransferase complex subunit 4)
- EN1 (engrailed homeobox 1)
- ENPP1 (ectonucleotide pyrophosphatase/phosphodiesterase 1)
- EPOR (erythropoietin receptor)
- FAM182B (family with sequence similarity 182 member B)
- FAM53C (family with sequence similarity 53 member C)
- FBN1 (fibrillin 1)
- FBXO24 (F-box protein 24)
- FOSL2 (FOS like 2, AP-1 transcription factor subunit)
- FOXC2 (forkhead box C2)
- FRS2 (fibroblast growth factor receptor substrate 2)
- FZD1 (frizzled class receptor 1)
- GET3 (guided entry of tail-anchored proteins factor 3, ATPase)
- GOLGA1 (golgin A1)
- GPC1 (glypican 1)
- GPER1 (G protein-coupled estrogen receptor 1)
- GRTP1 (growth hormone regulated TBC protein 1)
- GTF2H2B (general transcription factor IIH subunit 2B (pseudogene))
- GTF2H3 (general transcription factor IIH subunit 3)
- HDAC6 (histone deacetylase 6)
- HIGD1B (HIG1 hypoxia inducible domain family member 1B)
- HIGD2A (HIG1 hypoxia inducible domain family member 2A)
- HOMER3 (homer scaffold protein 3)
- HUS1 (HUS1 checkpoint clamp component)
- IL12A (interleukin 12A)
- ITIH3 (inter-alpha-trypsin inhibitor heavy chain 3)
- JPT2 (Jupiter microtubule associated homolog 2)
- JUN (Jun proto-oncogene, AP-1 transcription factor subunit)
- KDM3A (lysine demethylase 3A)
- LSM14A (LSM14A mRNA processing body assembly factor)
- MAPRE3 (microtubule associated protein RP/EB family member 3)
- NAXD (NAD(P)HX dehydratase)
- NEU2 (neuraminidase 2)
- NOTCH1 (notch receptor 1)
- ODR4 (odr-4 GPCR localization factor homolog)
- OTUB1 (OTU deubiquitinase, ubiquitin aldehyde binding 1)
- P4HA2 (prolyl 4-hydroxylase subunit alpha 2)
- PACSIN3 (protein kinase C and casein kinase substrate in neurons 3)
- PHKB (phosphorylase kinase regulatory subunit beta)
- PNP (purine nucleoside phosphorylase)
- PRCP (prolylcarboxypeptidase)
- PTGES (prostaglandin E synthase)
- RAB3GAP2 (RAB3 GTPase activating non-catalytic protein subunit 2)
- RAC2 (Rac family small GTPase 2)
- RHOV (ras homolog family member V)
- SMNDC1 (survival motor neuron domain containing 1)
- SYK (spleen associated tyrosine kinase)
- SZRD1 (SUZ RNA binding domain containing 1)
- TAF1A (TATA-box binding protein associated factor, RNA polymerase I subunit A)
- TBC1D13 (TBC1 domain family member 13)
- TGOLN2 (trans-golgi network protein 2)
- THAP1 (THAP domain containing 1)
- TLCD3A (TLC domain containing 3A)
- ZNF91 (zinc finger protein 91)
- ZWINT (ZW10 interacting kinetochore protein)
- ZXDB (zinc finger X-linked duplicated B)
- ZXDC (ZXD family zinc finger C)

Down-regulated or lower (87):
BAHD1 KLHL21 COPB2 PRDM14 CLN3 ARHGAP25 DUSP1 SASH3 UBL5 MELK LAMA3 AURKA NRAS CACNA1I COL6A1 CNNM3 DRAM1 GAS7 RPN1 MAPKAPK2 XBP1 CLN5 CCNF CD81 NPC1
DPH2 DMAC2L GAPDH ALDOB CACNB1 ATP6V1D EHD1 RPA3 FAM149B1 AMD1 RECK ZNF232 RPL18 C22orf31 CNDP2 DDIT4 MDN1 ANKRD12 EVA1B CISD1 CASKIN2 CDK5RAP3 NOC2L ACHE OPLAH
ANXA11 EP300 KCTD5 PLA2G15 PRR15L GATA3 FXYD7 PGM1 GRIA3 BCAT1 ABHD2 DPP6 BMAL1 CENPC AK2 GABRR2 HLF CSNK1A1 GNPDA1 GBP1 SH3BP5 HADHA PSMA7 DDX3X ARF6
TCERG1 CBS SIKE1 LPGAT1 BCR INTS15 PPP2R5D ARID4B CASP3 ATG3 NUSAP1 FGFR2
